Organism: Mus musculus
Source: Enrichr library RNA-Seq Disease Gene and Drug Signatures from GEO
Set type: genes differentially expressed between conditions of a GEO RNA-seq study
Resource: http://www.ncbi.nlm.nih.gov/geo/

Up-regulated or higher (495):
Pclaf, Resf1, Bclaf3, Abcb7, Abce1, Abl1, Acly, Acsl4, Actn1, Actn4, Actr2, Add1, Adgra2, Adgre5, Aebp2, Aff4, Agfg1, Agps, Agrn, Ak2, Akap12, Aldh2, Alpl, Aplp2, Aqp3,
Arf4, Ash2l, Ass1, Atad2, Atf4, Atp11b, Atp13a3, Atp1a1, Atp2a2, Atp5f1a, Atp5f1c, Atp6v1a, Atrx, Azin1, B3gnt7, Basp1, Baz1b, Bcar1, Bcat1, Bcl2l11, Bclaf1, Bhlhe40, Bora, Bub1, C1qbp,
Cip2a, Calcoco2, Calm1, Calm2, Calr, Capns1, Cbx1, Ccar1, Ccnd1, Ccnd3, Ccne1, Cd164, Cdc27, Cdc6, Cdh1, Cdk1, Cdv3, Celf1, Cggbp1, Cgnl1, Chordc1, Cic, Ckap5, Ckb, Clgn,
Clic4, Cmip, Cnn3, Cnot1, Cobl, Coro1b, Cotl1, Csnk1a1, Csnk1e, Ctdsp2, Cth, Ctnna1, Cul2, Cul4b, Cul5, Cyp26a1, Dag1, Dcaf12l1, Ddb1, Ddx17, Ddx3x, Ddx5, Dek, Dgkz, Dhx9,
Dis3, Dlc1, Dnajb6, Dnajc7, Dnm2, Dnmt1, Dnmt3a, Dock6, Dppa2, Dse, Dusp9, Dut, Dynll1, Dynll2, Ect2, Eif1, Eif1ax, Eif2s2, Eif2s3x, Eif3a, Eif4a-ps4, Eif4a2, Eif4g1, Eif4g2, Elavl3,
Elf3, Elovl6, Eno1b, Epb41l1, Eras, Erf, Esrrb, Etf1, Etl4, Etnk1, Etv4, Ewsr1, Ezr, F2r, Fam91a1, Far1, Fbln1, Fgfr1, Fkbp4, Flna, Fn1, Folr1, Foxo3, Foxp1, Fubp3,
Fus, Fxr1, G3bp2, Gabarapl2, Gabpa, Gca, Gls, Gm10123, Gm10163, Kpna2rt, Atp6-ps, Gm13237, Zfp980, Gm15459, Gm15500, GM20388, Gm4366, Gm5641, Gm7336, Golm1, Got1, Got2, Gprasp1, Gpx4, Grik3,
Gtf2h1, Gtf2i, Gys1, H2-T13, H3f3b, Hadh, Hbegf, Hcfc1, Hdac1, Hdac6, Hectd1, Hells, Herc4, Hexb, Hhip, Hmgb2, Hmmr, Hnrnpa2b1, Hnrnpa3, Hnrnpc, Hnrnph1, Hnrnpk, Hsp90aa1, Hsp90ab1, Hsp90b1,
Hspa5, Hspa8, Hspa9, Hspd1, Id2, Id3, Idh2, Inppl1, Ipo5, Iqgap1, Iqgap3, Ireb2, Irf2bpl, Islr2, Itch, Itga3, Itga5, Itgb1, Itpk1, Itpr3, Jam2, Jmjd1c, Kank2, Kat6b, Kdm3a,
Kdm3b, Kdm5b, Khdrbs1, Kif26a, Kif5b, Kifc3, Kit, Klf3, Kmt2c, Kpnb1, Lap3, Larp4, Lasp1, Ldb1, Ldlrad3, Lig1, Lin7c, Llgl2, Lmnb1, Macf1, Macroh2a1, Maged1, Map1lc3b, Map4, Map7,
Mapk1, Mapk6, Mat2a, Matr3, Mbd6, Mcl1, Mcm2, Mcm3, Mcm4, Mcm6, Mdk, Mdm2, Med13l, Midn, Mis18bp1, Mki67, Mkrn1, Mlec, Mllt6, Mme, Morc3, Morf4l2, Mpc1, Mras, Mreg,
Msh6, Msi2, Mt2, Mtch2, Mtf2, Mybl2, Mylpf, Myrf, Naa50, Nanog, Nap1l1, Nasp, Ncapd2, Ncor1, Nectin2, Nedd4, Nek2, Nfe2l1, Nfyb, Noct, Nono, Notch4, Nr0b1, Ca2, Nr6a1,
Nrip1, Nt5e, Nucks1, Nudt4, Nup88, Nup93, Oaz2, Ogt, Pafah1b1, Paics, Papola, Pbx2, Pcm1, Pcmtd1, Pcna, Pdha1, Pdia6, Pdpk1, Pecam1, Pgk1, Pias2, Pim1, Plagl1, Plcb3, Plekha5,
Plk3, Pmepa1, Pml, Pola1, Pola2, Por, Ppp1cb, Ppp1r15b, Pptc7, Prdx6, Prkar2a, Prkci, Prpf40a, Prps1, Prrc2b, Psap, Psip1, Psmb7, Ptbp3, Ptp4a2, Ptprf, Pum1, Rab1a, Racgap1, Rad21,
Rap1b, Rara, Rarg, Rbbp4, Rbm3, Rbp1, Rbpj, Rcor1, Rev3l, Rfwd3, Rnf10, Rock2, Rpa1, Rpl10, Rpl21, Rpl36a-ps2, Rpl4, Rpp25, Rps12, Rps3a1, Rps4l, Rps6, Rps8, Rpsa, Rrm2,
Rtel1, Rybp, Senp3, Sfpq, Skil, Slain2, Slbp, Slc25a36, Slc25a4, Slc26a2, Slc2a1, Slc2a3, Slc35f2, Slc35g1, Slc38a6, Slc72a1, Slmap, Smarca5, Smc2, Smc3, Smc4, Smpd4, Smyd2, Snrnp70, Son,
Sox7, Spred2, Srrm1, Srsf1, Ssbp3, Ssr3, Steap3, Stip1, Stk24, Stra8, Strn3, Sumo2, Sun1, Supt16, Suz12, Syt7, Taf1, Tamalin, Tardbp, Tbc1d10b, Tbx3, Tead1, Tead2, Tfap2c, Tfcp2l1,
Tfdp1, Tfrc, Ticrr, Tigar, Tipin, Tjp2, Tle5, Tln1, Tm7sf3, Tm9sf2, Tmeff1, Tmem131, Tmem59, Tmem64, Tmsb4x, Tnpo1, Top1, Top2a, Top2b, Tpm4, Tpx2, Tra2a, Trip12, Trpm7, Ttc39b,
Ttc7b, Ttk, Tuba1b, Twf2, Txnip, Txnrd1, U2surp, Uba2, Ubc, Ube2d3, Ube2s, Ube2z, Ubxn2a, Uhrf1, Upp1, Usp9x, Vcl, Vdac1, Vdac2, Vdac3, Vegfa, Wapl, Wars1, Wasf2, Wdr1,
Wdr26, Wdr6, Wdtc1, Wnk1, Xpo1, Yap1, Yme1l1, Ywhae, Ywhah, Ywhaq, Zfhx2, Zfp706, Zfp961, Zfr, Zic5, Zmiz1, Zmym3, Zfp106, Zfp219, Zfp568

Down-regulated or lower (498):
Gm29216, Impdh2, Spry2, Cdk2ap1, Rps2, Fdps, Tubb5, Gnai2, Ssr2, Prdx1, Adarb2, Gm13370, Sat1, Lamb1, ADSS, Eif3f, Akr1b8, Grb10, Eef1d, Las1l, Tsc22d1, Mbd3, Gm7993, Rpl10-ps3, Map1b,
Tuba4a, Phb1, Pelp1, Rrbp1, Txn2, Kdm2b, Mybbp1a, Trim28, Cbx6, Skp1, Armcx1, Sp1, Otx2, Myc, Slc3a2, Acat2, Pten, Msantd2, Nr5a1, Pa2g4, Prrc2a, Alyref, Bzw2, Rpl13, Zic3,
Hmgcs1, Larp1, Huwe1, Bend3, Exoc3l, Chtf8, Xpot, Smarcd1, Rigi, Flnb, Rpl37rt, Gm10240, Tle4, Nol9, Polr1c, Zfp42, Slc7a7, Cdc34, Eif4ebp1, Qdpr, Trim71, Eif4a1, mt-Nd2, Upf1, Snd1,
Hmgb1, Rpl7, Ptov1, Rrp9, Enox1, Wiz, Gdi2, Hnrnpa0, Ttll4, Mdn1, P4hb, Rpl12, Trh, Psrc1, Rpl23a-ps3, Rpl23a, Rpl15-ps6, Cfl1, Nme2, Tuba1a, Plxna1, Phldb1, Rps2-ps10, Gpt2, Nop56, G2e3,
Podxl, Bag6, Cct2, Gm8113, Zfp36l2, Heatr1, Mterf4, Ipmk, Maz, Nop2, Set, Ruvbl2, G3bp1, Cyb5r1, Fdft1, Ahnak, Npm1, Trp53bp1, mt-Nd6, Sox2, Gatad2a, Spp1, Pou5f1, Trim26, Sdc4,
Srrm2, Ybx1, Cyp2s1, Tbl1xr1, Slc6a6, Esam, Zfp532, Dapk1, Pcbp4, Arhgdia, Nectin1, Gemin5, Rpl26, Itga6, Map1s, Ddx24, Socs2, Rplp0, mt-Co1, Utp4, Rpl31, Tbl3, Zfp57, Kpna2, Sf1,
Gm9625, Kdm5c, Tubb3, Noc4l, Rps21, Trim27, Efnb2, Eif4b, Ctsd, Rpl19, Rps13-ps1, Cd59b, mt-Nd4, mt-Co3, Insig1, Ahsa1, Polr1b, Rps3a2, Epas1, Sfn, Slc7a3, Tcea3, Wdr5, Gm28661, Ddx39a,
Rpl18, Foxd3, Tgif1, Ell2, Impdh1, Slc7a1, Rrp1b, Mif, Rrn3, Cmah, Ajuba, H2az1, Ywhag, Sall4, Bbx, Hmgcr, Khsrp, Rhpn2, Gm4332, Polr2m, Ubap2l, Usp22, Bop1, Esrp1, Aldoa,
Rpl11, Ildr1, Rps12-ps3, Rsl24d1, Rps13, Msantd3, H2ax, Gm15427, Rpl8, Slc7a5, Akr1b1, Sgk1, Cdk4, Pes1, Csnk1g2, Ppan, Enah, Csrp2, Asns, Fau, Ptbp1, Eef2, Nolc1, Srm, Dab2ip,
Capn2, Ndrg1, Rps23, Mest, Foxo1, Rpl41, Stt3b, Lss, Nip7, Gapdh, Epop, Ubap2, Ntn1, Gm10709, Rps15, Clns1a, Rps28, Rpl6, Zmat3, Aen, Tulp4, Pcyt1b, Uba1, Sf3b4, Lig3,
Niban2, Rpl27a, Pou4f2, Coch, Pdzd2, Rpl28, Rpl5, Uck2, Zfp428, Hmga1, Rpl3, Apex1, Morc2a, Utp14a, Rpl23, Rpl27, Ino80e, Cd81, Eef1a1, Tubb4b, Pip4p1, Cct5, Actb, Emc8, Prdx2,
Tnrc6c, Ifrd2, Sms, Adgrl1, Eif5, Qser1, Phb2, Tars1, Hnrnpa1, Rpl10a, Rpl10a-ps1, Vars1, Pnp, Rlim, Odc1, Fubp1, Oaz1, Vapa, Shmt1, Pck2, Slc38a2, Rpl32, Sfrp1, Trim8, Rpl13a, Polr2a,
Stmn1, Nup98, Dst, Lin28a, Srsf6, Slc27a2, Pdzd4, Eif5a, Gbx2, Rps3, Rps14, Sqle, E2f4, Shc1, Plekha2, Nr5a2, Carm1, Gps1, Pou3f1, Ywhaz, Rplp2, Glul, Ly6e, Nhp2, Kras,
Mvd, Hnrnpu, Pgk1-rs7, Rpl18a, Zfp740, Ddx18, Naa12, Col18a1, Ipo4, Lifr, Cbx7, Asxl1, Pim2, Ftl1, Trim2, Vcp, Rps2-ps6, Wdr12, Ctbp2, Psmd11, Etv6, Ptges3, Mars1, Rps16-ps2, Pfn1,
Snrpb, Gm10273, Ddx21, Hmces, Idi1, Ngfr, Rpsa-ps10, Hltf, mt-Atp6, Gm14681, Plec, Fth1, Pabpc1, Trmt1, Alg13, Aacs, Hmga1b, Sars1, Ext1, Slc20a1, Ubqln2, Ddx54, Nifk, Gm10275, Puf60,
Nherf1, Eif3b, Adk, mt-Nd1, Mapkapk3, Bex1, Brix1, Fat1, Aspscr1, Rpl37, Cyp51, Apoe, Tex10, Rps11, Enc1, Sf3a2, Rnf44, Rbpms2, Eif4a3, Lmna, Hdgf, Lgr4, Tkt, Rpl30-ps9, Get3,
Eif3d, Mrpl12, Erdr1x, Dhcr7, Msn, Ppa1, Dnaja2, Crmp1, Uba52, Gm8730, Tspan5, Fkbp1a, Mycn, Rplp0-ps1, Jup, Ybx3, Rpl14, Pcolce2, Rpl37a, Sall1, Nsun2, Pcbp2, Rps6-ps4, mt-Cytb, Dnmt3b,
S100a10, Zfp518b, Degs1, Grhl2, Arid1a, Ppid, Nampt, Tdh, Lamp1, Rps16, Snrpn, Phgdh, Nefl, Hmox1, Ube2v1, Msmo1, Nudc, Dstn, Dnmt3l, Ubqln4, Rps27a-ps3, Ckap4, Trp53inp1, Ptma, Rpl15,
Pprc1, Ina, Anp32b, Sulf1, Nucleolin, Hnrnpl, Sox11, Hdac2, Scd2, Zscan10, Tfe3, Eif3g, Utf1, Sesn2, Wdr43, Pabpn1, Lars2, Arap1, Arhgef17, Rps5, Thop1, L3mbtl2, Setx, Peg10, Smarcc1,
Rcc2, Cad, Csnk1d, Rps19, Mapk8ip1, Rps20, Gnl3, Lars1, Lsm4, Serbp1, Uba52rt, Wdr77, Mtcl3, Zmiz2, Ankrd10, Ptprs, Ldha, Lefty2, Pmm1, Fasn, Utrn

Gene list: All-trans retinoic acid Embryonal carcinoma cell line 6 hrs GSE56893
Study: GSE56893
